Gene list: SYPL2
Species: Homo sapiens
Database: Enrichr library LINCS L1000 CRISPR KO Consensus Sigs
Set type: genes differentially expressed after knockdown, knockout, mutation or overexpression of the named gene
Resource: https://maayanlab.cloud/sigcom-lincs/#/Download

Up-regulated or higher (248):
ABCC3, ACSL1, ADAMTS1, ADGRL2, AGRN, ALOX5, ALOX5AP, AMIGO2, AMOTL2, ANXA1, ANXA10, ANXA3, APLP2, APOL1, AREG, ARG2, ARHGAP6, ARHGEF12, ARMCX3, ASNS, BASP1, BAZ2B, BBX, BICC1, BLNK,
BMP2, BRPF1, BST2, BTG2, CA11, CADM1, CAPN2, CARD10, CARMIL1, CD40, CDCP1, CDR2L, CHGB, CHN2, CHST11, CNOT4, COG7, COL4A6, COL9A2, COLGALT2, COQ8A, CPM, CREB3L2, CRYAB, CRYBG3,
CSGALNACT1, CSNK2A1, CTSC, CUX1, CXCL1, CXCL5, CXCL8, CYP1B1, CYP24A1, CYP27B1, DCLRE1C, DEFB1, DEGS1, DENND1B, DEPTOR, DGCR8, DHTKD1, DKK1, DNAJC6, DNMBP, DUSP5, EHD3, EIF1AY, EIF5B, EP300,
FBXW4, FHL1, FLRT3, FNDC3B, FOSL2, G0S2, GABARAPL1, GALC, GATA6, GNAS, GOLGA8A, GPRC5A, GPRC5B, GPX3, GRK5, GSDME, GYS1, HBEGF, HIP1R, HNRNPA1, HSF1, HSPA5, HSPA8, IDO1, IFI27,
IFI6, IGF2BP2, IKZF1, ING3, INSR, IPO13, IRF9, IRS2, ITGA3, ITGAV, ITGB3, JADE1, JAG1, JMJD6, JUNB, KANK1, KAT2B, KCNJ15, KCNJ16, KCNJ2, KCNK3, KCTD14, KDM5D, KIF13B, KIF3B,
KRT7, KYNU, LAMB1, LAMC2, LDB3, LDHB, LGALS3BP, LITAF, LYZ, MAGEA3, MAGEA6, MAOA, MCAM, MEIS2, MGLL, MICALL1, MMP7, MT1E, MT1G, MT1H, MT2A, MVP, MX1, NBEA, NEUROD1,
NF2, NOP2, NOP56, NRP1, NXN, OAS2, OSBPL10, P3H2, PABPC4, PACSIN2, PAPSS2, PARP8, PBX3, PCDH9, PCM1, PDE8B, PDGFC, PDLIM4, PENK, PFKP, PGBD5, PHIP, PHLDA3, PIEZO1, PLCB4,
PLOD2, PLXNB2, PPM1H, PRKCA, PROM1, PRSS21, PTGER4, PTHLH, QSOX1, RABEP2, RBCK1, RBM26, RHOBTB3, RNF128, RNF167, RPS27L, RRBP1, SDC4, SFRP1, SFTPB, SIK1, SLAMF8, SLC12A2, SMAD3, SMARCA2,
SMTN, SOBP, SPATA20, SPOCK1, SRPRA, STAT1, STAT6, STATH, STK39, SVIL, SYNM, TBL1X, TCN1, TES, TFPI2, TG, TGFA, TGFB1, TGFBR3, TGM2, TGOLN2, TIMM22, TIMP1, TM9SF3, TMCC1,
TMX4, TNFRSF10B, TNFRSF11B, TNFRSF12A, TNFRSF21, TNFSF10, TPCN1, TREM1, TRIB1, TRIM8, TRPS1, TUFT1, UBA6, UCP2, USP9X, VEGFA, VLDLR, VNN1, WWC1, XPNPEP1, ZBTB16, ZMYND8, ZYX

Down-regulated or lower (248):
ABCD3 ACAT2 ACTA2 ACTL6A ACYP1 ADD3 ADGRG2 ADH1B ADH5 ADIRF ADRA2A AEBP1 AGR2 AKR1C3 AKTIP ALDH3A2 AMBP AMDHD2 AP1S2 APOA1 APOA2 ARG1 ARHGDIB ARPC5 ASPN
BAALC BARD1 BBOX1 BEX1 BGN CALD1 CALML5 CAPZB CARHSP1 CASP7 CD200 CD36 CD52 CD59 CD99 CDH1 CDH11 CDKN2C CENPX CILP CLCA1 CLDN4 CLDND1 CLEC2B CNN3
COL10A1 COL1A2 COL3A1 COL5A1 COL5A2 COL6A2 COL6A3 COMP CP CRABP2 CRIP1 CRIP2 CST6 CTSK CXADR CXCL12 CXCL14 CYB5A DACT1 DCK DCLK1 DCN DDC DDHD2 DLGAP5
DLK1 DMAC2L DNMT3A DSG1 EAPP ECM2 ECT2 ELN ELOVL5 ELP5 EMP1 EMP2 EMX2 ERG ESR1 ETS2 F2RL1 FABP1 FABP4 FABP7 FADS2 FAM162A FAP FASN FBLN2
FCGRT FGFR3 FLG FMO5 FRZB FST GABARAPL2 GAL GCH1 GEMIN2 GGCT GGH GJA1 GSTA4 HMGB3 HOPX HOXC6 HP HPF1 HPGD HPR HTRA1 IFITM2 IMPA2 INHBB
IQGAP2 ITGA6 ITGB3BP ITM2C KCNE4 KHDRBS3 KRT1 KRT2 L1TD1 LAMP5 LCE2B LDB2 LEF1 LOX LOXL1 LRRC15 LRRC17 LY6D MAD2L1 MAFB MAP2K6 MAP7 MARCKS MARCKSL1 MEF2C
MFAP2 MGP MLF1 MMP11 MOCS2 MPC2 MREG MSX1 NCK1 NDUFB6 NINJ2 NNMT NR2F1 NRN1 NSG1 NUDT6 OIP5 OLFML2B PANK3 PCK1 PCOLCE PDGFD PDGFRL PI3 PKP2
PLAT PLP1 PLS3 PLSCR4 PMEL POLE2 POLG2 PSMD10 PTGER3 RAD51AP1 RAP2A RARRES2 RBM3 RBP1 RPA3 S100A2 S100A7 S100A9 S100P SCD SCGB1D2 SCGB2A1 SCGB2A2 SCP2 SDHAF3
SELENOP SELENOT SERINC5 SERPINB3 SERPINB4 SERPINB5 SERPINB9 SERPIND1 SERPINF1 SFRP4 SIGIRR SKP2 SLC26A3 SLC27A5 SLPI SNX7 SPARC SPARCL1 SPINK5 SPON1 SPTSSA STEAP1 TCF4 TFF3 TGFBR2
THBS2 THY1 TIMP3 TMEM126B TMEM14A TMEM47 TMSB15A TOM1L1 TOX3 TPGS2 TPSAB1 TPSB2 TRAPPC2L TSPAN6 TSPAN7 TTYH1 TUBB2A TYRP1 UGT2B17 USP7 VCAM1 YEATS4 ZG16
